Argatroban
Homo sapiens, Enrichr library LINCS L1000 Chem Pert Consensus Sigs

Set type: genes differentially expressed after treatment with a drug or compound
Resource: https://maayanlab.cloud/sigcom-lincs/#/Download

Up-regulated or higher (248):
ABLIM1, ACP1, ADAM9, ADGRE5, ADGRF5, AFP, AGL, AGRN, ALCAM, APOBEC3B, ARHGDIB, ARID1A, ARL6IP5, ARMCX2, ASCL1, ASPM, ASRGL1, ATP1A1, ATP6V1D, BCAM, BCL11B, BCL2, BCLAF1, BEX1, BEX3,
BEX4, BHLHE41, BMP4, C2CD5, CA9, CALR, CAMK2N1, CASP10, CCNB2, CDC42BPB, CDH3, CDK18, CDV3, CENPF, CHEK1, CHI3L2, CHST1, CLEC2B, CLEC7A, COG7, COL18A1, COL1A2, COL4A2, COL6A3, COL9A3,
CPVL, CRISP3, CYBB, CYP1B1, DENND2D, DGKZ, DKK1, DLC1, DLGAP5, DLK1, DTX4, EEF1A2, EFNB2, EGR2, EHF, EIF5A, ELF5, ENC1, ENG, ENO2, EPCAM, FABP7, FAM168B, FASN, FN1,
FOXE1, FZD6, FZD7, GABRP, GALNT3, GAPDH, GATA3, GOLGA8A, GPC3, GPNMB, GPX3, GREB1, GTPBP8, HDAC9, HLA-DQA1, HOPX, HOXC6, IARS2, ICAM2, IDH2, IFRD2, IGFBP4, IGLL1, IL2RG, INAVA,
IRS1, IRS2, ITGA4, ITGAE, ITGB1BP1, JAK1, KAZN, KCNJ16, KCNK3, KIF1C, KRT13, KRT16, KRT7, KYNU, L1CAM, LAPTM5, LBH, LDB2, LGMN, LILRA2, LIMCH1, LIPG, LMNB2, LPAR6, LY96,
LYN, MAFB, MAL, MAP3K5, MARCKS, MBOAT7, MBP, MEIS1, MELK, MGLL, MGP, MKI67, MLEC, MLXIP, MMP7, MNDA, MRPL3, MYCN, MYH10, MYH11, MYLK, NBPF10, NEFM, NELL2, NKX2-2,
NPY, NQO1, NR2F1, NR2F2, NRGN, NRP1, NT5DC2, NTRK2, NUAK1, NUCKS1, OPN3, OXTR, P2RX5, P4HTM, PACSIN3, PADI2, PBX1, PBX3, PDE8B, PDZK1IP1, PEBP1, PEG3, PIEZO1, PLK1, PLOD1,
PLOD2, PNMA2, PODXL, POU2AF1, PRMT1, PROM1, PTPRN2, RAB25, RAB27A, RAD23B, RAP2A, RASSF2, RERE, RGS10, RGS4, RGS5, RNASE6, RRM2, S100A7, S100A8, S100A9, SCAMP4, SERPINB4, SFRP1, SFRP4,
SGK1, SLC5A6, SLC6A14, SLC9D1, SLIT3, SMC1A, SMS, SNAP25, SPAG16, SPARC, SPINT2, SPRY1, SPRY2, STAP2, STARD13, STS, SYNGR2, TACSTD2, TAF15, TARBP1, TBC1D4, TBX2, TFAP2C, TFRC, TG,
TGFA, TGM2, THOC7, TIE1, TIMM9, TLE2, TMEM243, TMEM38B, TNFAIP3, TRIB2, TRIM44, TSPYL5, TTC3, VAMP2, VCL, VLDLR, VOPP1, VWF, WSB2, WWC3, ZBTB18, ZBTB38, ZNF274

Down-regulated or lower (247):
CYP2C9, MT1E, UGT2B4, ATP1A2, ELANE, ECHDC3, CSNK2B, COX7A1, CRIP1, CRIP2, SLC30A1, ZNF281, SLC2A6, ENPP4, GREM2, AADAC, SPINK1, CD320, TMEM176B, EZR, PCK2, TGIF1, CCNG2, ZBTB20, SCUBE2,
YPEL1, MAOB, CTH, GLUD1, ZKSCAN1, IFIT1, BHMT2, COMP, ADIRF, SEMA6A, CYFIP2, TSPAN7, SUPV3L1, MT1HL1, LRRC37A3, GLUD2, GATM, RPS4Y1, PSAT1, TPST2, POLR2I, DCXR, NCOA2, IFI44L, DEFB1,
MT1H, FRZB, PRDX2, IKZF1, ZG16, GRB10, AHNAK2, FABP1, RAPGEF2, EIF1AY, GC, TIMP1, ISG20, TKTL1, TCF12, TNFRSF9, SCGB2A1, FKBP11, DIPK1A, TWIST1, ASNS, GPER1, NAT2, MX1, SERPINI1,
OASL, KLF9, TUBB2A, GADD45A, CA2, SCRG1, HMOX1, HSD11B1, SLC12A2, CLCA1, TPSB2, OTC, ARL4A, CYP4F3, ETNK2, FMO5, CCL20, UFD1, IRF7, ISG15, MAMLD1, NEDD9, F13A1, CBR4, ADA,
NUPR1, CYP3A4, RPL39L, CDO1, ABCA8, SELENBP1, SELENOP, CLU, SOD1, SCGB1D2, PCK1, USP18, ACSL5, CFD, CFB, COL5A2, EXOSC4, AOC1, PDLIM5, MPPED2, DAXX, E2F2, TPSAB1, TNNT1, REG1A,
TRIB3, FGFR2, GOT1, PUF60, MT1X, SLC27A3, IFITM3, IL1R1, ACKR3, DSTN, WIF1, PDGFD, PGAM1, CEACAM7, IFI35, MRPS30, SERPINF1, ZNF586, GSTA1, PTGDS, TTR, KCNMB4, SERPINA5, IFI27, BTG3,
ZNF91, STOM, MT1F, IL1B, CCNB1, PID1, PRAME, GDF15, AQP1, HPGD, HSD11B2, SERPINB9, LGALS4, TOX3, CEACAM1, SNAP29, GPM6A, AVPI1, BPHL, KDM5D, CSRNP2, SPON1, TGFBI, PENK, PLA2G2A,
SLC20A1, PROCR, SCGB2A2, MX2, MAP1LC3B, NAT1, IFITM2, IFIT2, SLC26A2, VCAM1, CGRRF1, CXCL2, ABHD18, PCOLCE, IFITM1, SLC38A1, SERPING1, CDH17, ECI2, MT2A, JCHAIN, CRK, PBLD, EDN3, LECT2,
RNF5, AGTR1, FAXDC2, SLC26A3, KRT20, MT1M, GOLM1, EGLN3, CXCL14, DNAJA3, BLVRB, RAI2, CXCL10, INPP1, LAP3, TRIM22, SLC16A6, ACOT7, GGH, CFH, ZNF44, DNAJC12, GPM6B, DCN, TNFRSF21,
NFATC3, UGT2B17, UBE2D3, GJA1, TMEM176A, IL1A, SLC38A2, CP, UGT2B15, SATB2, C1QTNF3, CYP3A5, NNMT, APOD, ADH5, NPIPB3, DFFA, AOX1, MT1G, BCL2L13, CSRP1, OAS2
